Gene set: Ets1 Induction Omental Microenvironment GSE101833 1
Species: Homo sapiens
Database: Enrichr library RNAseq Automatic GEO Signatures Human
Study: GSE101833
Set type: genes differentially expressed between conditions of a GEO RNA-seq study

Up-regulated or higher (250):
A4GALT ABCA3 ABLIM1 AC145212.2 ACSS1 ACVRL1 ADAM15 ADD2 ADM5 AGO2 AJAP1 AJM1 ALS2CL ANKIB1 ARG2 ARHGAP27 ARHGAP30 ARHGAP31 ARHGAP9 ATP13A2 ATP6V0A1 B3GNT2 B4GALT1 BATF2 BCL2
BCL2L12 BTRC C14orf39 C1orf116 C1orf198 C2CD2 CABLES1 CARD6 CASZ1 CBX6 CCDC198 CCDC88C CCNJL CD99L2 CDH5 CFAP45 CGN CHAMP1 CLMB CMTM3 CMTM7 CNTNAP3B COBLL1 COL27A1 COPS7B
CORO2B CORO7 CPNE5 CROCC CTC1 CTD-3088G3.8 CTH CYP27B1 DAB2 DBNDD2 DGKI DLX2 DOCK5 DTNA DUSP3 EDIL3 EFCAB14 EHD1 ELOVL6 EML3 ENO1P1 ENTREP1 EPB41L2 EPHB4 EPHX4
ESAM ETS1 FAM53B FHOD1 FKBP1A FLACC1 FNBP1 FOXA1 FRAT2 FZD5 GAD1 GDA GPATCH8 GPR161 GPR162 GPR3 GPR4 GRB10 GRIN2D GRK5 HACD1 HERC6 HES2 HLA-H HNRNPA3P6
HOXD9 IDS IL17RE IL6R IL7R INSC IQCE IQGAP1 KCNJ11 KCTD12 KCTD14 KHK KIAA0040 KLF13 KMT5A KSR1 LAPTM5 LCP1 LMO2 LPCAT4 LRFN4 LRRC37A4P LRRN4 MAPKBP1 MEST
MKI67 MLKL MOB3B MPZL3 MRPL58 MST1R MYB NCKAP1L NDUFA10 NECAP2 NELFCD NEMP1 NFATC2 NFIA NHERF1 NKX2-8 OAF OAS2 PARP10 PARP12 PCDH12 PCDH18 PCSK5 PDE4B PDZD2
PEAK1 PHACTR1 PIGS PIP4K2C PIP5K1C PKP2 PLCB2 PLCB3 PLEKHA7 PLS1 PMM2 POLR1D PPARGC1B PPP1R13B PRDM1 PRR5L PRSS36 PTK2 PTPA PTPN22 PUM1 RALGAPA2 RHOBTB1 ROBO4 RP11-1023L17.2
RP11-467L13.5 RP11-472I20.5 RP11-61L23.2 RP11-79D8.2 RP5-864K19.6 RPL21P119 RPL23AP65 RPL3P9 RPSAP8 SAPCD2 SCARA3 SCARF1 SEMA3F SEMA4D SEMA6B SERPINH1 SH3BGRL2 SH3D19 SLAMF7 SLC16A6P1 SLC19A4P SLC25A22 SLC25A23 SLC25A32 SLC36A1
SLC37A1 SLC38A12 SLC39A8 SLC45A3 SLC6A6 SLC8B1 SMIM3 SP6 SPOP SPTBN2 SSC5D STAMBPL1 STAP2 SYDE1 SYNPO SYT9 TBC1D9 TCF20 TDP1 TIMM10B TLE4 TMED10 TMEM204 TMEM64 TMEM70
TMEM71 TMEM92 TNFAIP2 TNFSF12-TNFSF13 TNRC6C TNS2 TOB2 TP53TG5 TPD52L1 TPRG1L TRAFD1 TTLL5 TTYH3 TULP4 URAHP URGCP-MRPS24 USP18 USP38 VTA1 WSB2 ZBED3 ZER1 ZFHX3 ZNF114 ZNF462

Down-regulated or lower (250):
SNAI2 TNFSF9 LCTL ANAPC16 ADCY5 SLC7A11 BMERB1 LIAT1 LIMD2 LHX6 BIRC3 SOX9 TAF13 RGS20 FZD7 AC008074.1 RP5-994D16.12 RPL29P19 THBS2 MLC1 VASN ATG10 N4BP3 KRT79 SNORC
LGI2 OR7E126P MRC2 C5 ATL3 BCL3 NTNG2 TNFRSF9 TMEM163 UCN2 PDCD6 COL7A1 AC073610.5 ZNF853 H3-3B SERPINB7 PLEKHB2 LOXL1 NTNG1 CTHRC1 CCN2 CXCL3 DESI2 B3GALT4 AKR1C2
TLCD4 SLIT2 KRT15 GATA4 ZNF644 MSLN CSF3 LDB3 PLAU TTPAL OXTR TFPI2 VPS4B CXCL2 RP11-849H4.2 COL6A1 FST ZNF876P B4GAT1 BNIP3L PCDH1 COL1A1 CGB3 GCLM AC004556.1
GFPT1 NRG1 ABI3BP RFX8 AMIGO2 ATP8B3 RP4-706A16.3 LARP6 GPRC5B NFKB2 FABP2 GFPT2 SYNC SPOCK1 TOX2 TNFRSF10D AGTR1 P3H2 MISP AL034550.1 SLC6A8 CXCL1 CAV2 RELB CCDC74A
EHD3 ATP6V1D ATP1B1 DIXDC1 PI3 MATN3 PIGW ARL1 SLC52A1 AC011530.4 SPTSSA HHIP SERPINE1 CREG2 APLP1 PIANP SLC16A9 PTX3 SCUBE3 FECH FNDC5 ASNS AARD COL6A2 CD46
PRH1-PRR4 MLPH MRAP TIMM17A NGF PRND AUH FICD LMO4 TMEM87A CTD-3074O7.11 ORMDL3 TOP3BP1 CLDN22 PRR16 TRIB1 ARHGAP29 TREH MIGA1 MAST1 HARS1 RAB6B SALL2 RHOB NFKBIA
LHX1 CTSO NTSR1 DIABLO VHL ZNF385A SLC16A14 SLC26A10P MYBL1 TPST1 INIP ADGRB2 CATSPER2P1 CMKLR2 ULBP2 STARD3NL NGEF LYRM9 ADAMTS18 TGFBR1 MBTPS2 JUNB POGLUT3 PTPRJ CXCL8
ANTXR2 EGR1 METTL27 LAMC2 MMP9 IL32 FXYD6 ASAP3 HMGA2 CTF1 SUMO3 AC068533.7 LEPROTL1 ICAM1 SEPTIN5 SLC35B2 HTRA1 METTL25B TPM1 BTG1 TCP11 CD70 ATPSCKMT EEF1A2 C9orf40
ZNF239 GREM1 GAREM2 TRIM6 PRDM8 AC098614.2 VEGFC MBOAT2 CD82 SMIM14 TMEM33 FAT3 RPL7P1 TRAF1 OVOS2P PTHLH AFF3 ARHGEF40 SYNGR3 SERPINA1 RNF157 GUCY1A2 COL6A3 NXN ANKRD13C-DT
SFRP1 GDNF ADAMTS7P4 SBSN ALDH1A3 ICAM5 FIGNL1 MISFA GPR132 BMAL2 LTBP1 ERLIN2 FBXO32 CLNS1A SEMA5A MROH8 PCSK9 RAB2B CYP27A1 TM4SF1 ARMH4 JDP2 CKB RRAD STX1B
